# GSR

Organism: Homo sapiens
Source: CM4AI KOLF21J CRISPRi Gene Perturbation Atlas, Harmonizome

Up-regulated genes (234):
ABCF1, ABI1, ACKR1, ADRB1, ADRB3, AK9, AMER3, ANAPC1, ANAPC16, ANGPTL8, ANKRD65, ANKS4B, AOC1, APOA2, AQP1, ARHGAP15, ARHGEF5, ARL14EPL, ATMIN, B3GNT8, BARHL2, BCL2A1, BDNF, BIRC3, BMP5,
C15orf62, C1orf162, C1orf87, CACNG3, CARD9, CASP4, CCDC116, CCR4, CCR8, CD209, CD3E, CD68, CD80, CEACAM21, CELF3, CFAP100, CHRD, CHRDL2, CHRNA7, CLEC14A, CLEC4A, CLEC4F, CPT1B, CRYGA, CTRB1,
CXCR6, CYP4B1, DCHS1, DEFB109B, DGCR6, DNAJC14, DNASE2B, DNTT, DSC1, DSG3, EBF2, EBI3, EFCC1, ELSPBP1, FAM90A24, FAU, FCER1G, FERRY3, FOXN4, FRMPD1, GABRA6, GABRR3, GALR3, GATA2, GCM1,
GK3, GNG5, GPR173, GPR26, GPR61, GRIPAP1, GSC2, GSTT2, GTF2IRD2, GXYLT1, H3C14, HHATL, HIBADH, HLA-DQB2, HLA-DRB5, IDI2, IL17B, IL17RD, IL31RA, IL36R, IL9R, INSRR, ISL1, ITGAL, KBTBD13,
KCNC4, KCNJ9, KDM4C, KRT13, KRTAP5-11, LHX8, LPO, LRG1, LRRC32, LRRD1, LRRN4CL, LTB4R2, LYL1, MAGED4, MBOAT4, MEPE, MPL, MRPL22, MS4A15, MS4A6E, MSC, MYOM2, MYOZ2, NAA11, NAT14,
NCAM2, NCF1, NDUFAF7, NEUROG3, NFE2L3, NR5A1, NT5DC4, NUPR1, OC90, OMA1, OOSP1, OR10A2, OR1L8, OR51G2, OR51I2, OR51M1, OR52E6, OR56A5, OR56B2, OSR2, P2RY2, PATE4, PCDHB8, PCDHGA2, PCDHGB3,
PDC, PDZD8, PDZD9, PEX11A, PGC, PGGHG, PI16, PKD2L1, PLCZ1, PLEK, PLVAP, POTEJ, POU3F1, PPP1R3G, RAB7B, RAI2, RASGRP4, RFPL3, RFX6, RGCC, RHEX, RLN2, RNASE2, RND3, RNF183,
RPEL1, RPL22, RSPH10B, RTTN, RUFY4, RUSC1, S100A1, SBSN, SCN10A, SCN2B, SEC24C, SELENOS, SERPINF1, SETSIP, SH2D1A, SLC25A52, SLC26A1, SLC35E1, SLC45A2, SMARCD2, SMIM38, SMTNL1, SMYD2, SOX9, SPMAP2L,
SPRR2E, SRMS, SSTR3, SULT2A1, SULT6B1, SYCP1, TAF5, TBC1D3B, TBX1, TDO2, TEKT2, TH, TIMM44, TLR7, TMEM119, TMEM191B, TMEM35B, TMIGD1, TP53, TPPP, TRIM13, TRIM74, TUBB1, UBQLNL, ULBP3,
UNC119B, USP5, VWA7, WDR47, WFDC8, WNT16, XYLT2, ZFAND2B, ZNF705D
